TAF6L
Homo sapiens, Harmonizome dataset LINCS L1000 CMAP CRISPR Knockout Consensus Signatures

TAF6-like RNA polymerase II, p300/CBP-associated factor (PCAF)-associated factor, 65kDa. Initiation of transcription by RNA polymerase II requires the activities of more than 70 polypeptides. The protein that coordinates these activities is transcription factor IID (TFIID), which binds to the core promoter to position the polymerase properly, serves as the scaffold for assembly of the remainder of the transcription complex, and acts as a channel for regulatory signals. TFIID is composed of the TATA-binding protein (TBP) and a group of evolutionarily conserved proteins known as TBP-associated factors or TAFs. TAFs may participate in basal transcription, serve as coactivators, function in promoter recognition or modify general transcription factors (GTFs) to facilitate complex assembly and transcription initiation. This gene encodes a protein that is a component of the PCAF histone acetylase complex and structurally similar to one of the histone-like TAFs, TAF6. The PCAF histone acetylase complex, which is composed of more than 20 polypeptides some of which are TAFs, is required for myogenic transcription and differentiation. [provided by RefSeq, Jul 2008] (NCBI Entrez Gene Database, 10629)

Link: https://ncbi.nlm.nih.gov/gene/10629
Set type: gene perturbation
Association: gene-gene associations by differential expression of gene A following perturbation of gene B
Measurement: gene expression by L1000 assay

Increased expression (250):
CASP10 IFIT1 CXCL14 PROM1 GNAS MSLN AQP1 TNFSF10 PLIN2 SPON1 RBM34 TM9SF3 RSAD2 ASRGL1 MAP7 LSM5 ABLIM1 IFI44L IFI6 IFI27 SELL CFB CFI IFI44 ZDHHC6
DPYSL3 MX1 ST6GAL1 IFITM1 ZBTB18 GALNT6 AMACR PCSK1 BHLHE41 CLIC5 RETREG1 ESR1 MGP IFI16 OAS1 DNAJC12 ABCA8 APLP2 OAS2 FBP1 KCNJ16 GIMAP4 PODXL PLAAT4 PDLIM3
PLAAT3 C3 HERC6 IFIT3 HERC5 TADA2A RET OAS3 MAOB LAPTM5 PLSCR4 NFIB MSN REEP1 FABP7 CEBPA EIF5A GIMAP6 DACH1 CPVL LRIG1 ARHGAP29 SORL1 SPARC PRUNE2
RGS5 LY6E HSDL2 MTMR11 SIRT3 DIRAS3 HELLS LGALS13 ANOS1 ARMCX2 ASCL1 ARHGEF3 TRIM22 SORBS1 VWA5A TAL1 RNASE6 ARID4A IL13RA2 LXN ZBTB20 CLDN3 DNAJA3 ACSL5 ADD3
PDCD4 ENPP4 HBB LCP1 GRIA2 TMSB15A ACSL6 PNMA2 CD93 GNAQ LAMP3 ST6GALNAC5 ARHGDIB PLA2G2A NNMT SEMA4D HLA-B LMO2 PDZK1IP1 CHRDL1 RBPMS GPM6A THYN1 RIGI IFIT5
SP110 PBX1 AKAP7 SLC26A2 DDX60 SPOCK1 LGALS3BP NUDT4 JUND COX15 ZFP36L2 PRIM1 SPINK2 CH25H ACE2 GAL FBLN5 FAR2 ABAT BMP7 ATP10A TNS1 IL17RB ERAP2 MAN1C1
MMP7 CCR2 CTSK PADI2 CSGALNACT1 TRIM36 GAP43 A2M PTPRD ITGA7 MBD1 CD300A LIPG PAK1 DOK5 MT1M TMT1A NFASC IGF1 SCGB2A1 JCHAIN SLC34A2 CCDC47 SLC35A5 APLNR
SLF2 GPRC5B NPTX2 GPX1 BTG2 NDNF LST1 CDC14B TMED2 NCAM1 RRM1 SUB1 LMO3 AGTR1 TIMP4 MTARC1 PRKDC TTC39A ECI2 MYO1C MFHAS1 CDH6 MFNG KBTBD11 SHOC2
PLN ZDHHC11 ENPP1 CYP2B6 BBOX1 CHN2 TRIM8 SORBS2 CRHBP SNCA HEY2 SORD LYPD1 GOLM1 AGT TMED5 CYBA PCSK5 SMPD1 ELK3 SHLD2 PTCH1 GLYAT RUFY3 SPAG16
ACAA2 MEOX2 CEP55 DHFR HLA-C IL33 FLRT3 NES ACAD8 MS4A4A NDFIP1 OTULINL HPF1 GOLGA8H PMP2 PIP5K1B RTP4 BST2 TXNIP TDRD7 DUOX2 GGPS1 CENPU ALDH8A1 SOX17

Decreased expression (249):
GAPDH S100A9 CSTA MAGEA3 S100A2 KRT14 DSP ROBO1 ARPP19 MMP9 KRT16 CXCL13 KRT13 CCL19 S100A7 KRT5 S100P AKR1B10 STC2 KRT6A PAX5 PERP SLC38A1 DNMT3A PI3
KRT17 CHAC1 TFRC RPS4Y1 FTH1 SPRR2B SPRR1B CD40 NUPR1 SPRR1A MMP12 PLXNA1 MAGEA12 COL6A3 CD19 SLC7A11 FGG KRT15 KYNU AKR1C2 CD9 SNAI2 IL1R2 SERPINB2 GPI
UBE2E3 ASNS COL16A1 POU2AF1 SYNGR3 COCH S100A8 DUSP2 KRT19 SFN GADD45A PRAME AKAP9 FBN2 MAPK6 DMXL2 GULP1 GOLGA8A TP63 ODC1 HPGD CXCL9 KRT81 STC1 CXCL8
COMT RHCG POSTN CHIC2 ALDH3A1 TRIM29 VASP CAV2 GPR87 BTG3 IL1RN BIRC3 ACOT7 CRCT1 NQO1 RELB CCL20 ALDOA SPIB SPRR3 LY6D COL6A2 CD79A PSCA MAGEA1
COXFA4L2 WASF1 YBX3 TMEM45A CRISP3 GJA1 MAGEA10 PGD MS4A1 TNS3 COL4A5 PEG10 CD22 COL6A1 KRT6B PIR CA12 NDRG1 LITAF NEAT1 FGA COG7 PKP1 HSPB1 FGB
SPINK5 PENK BCL2A1 LAMB3 TCL1A SEMA3C MIR22HG CST7 MUC5B ANKRD12 AKR1C1 JAG1 ZNF331 SERPINB3 PLA2G4A GPNMB ABCC1 IGHMBP2 BSG CHST2 ARNT2 LYPD3 TPM4 ID3 BTF3P11
PSMF1 KDM6A SLC25A6 COL5A1 ARHGEF12 DHRS2 CD59 CTNND1 CYB5A TWIST1 IVL AMDHD2 ATP2B1 UFD1 JMJD6 GPR137B ADAMDEC1 CALML3 IL21R GPX2 STK39 DDIT3 PMP22 CRNN FZD2
EIF3L ACTG2 MAL RPL29 EIF1AY CAV1 GLTP KCNMA1 RAB9A MAPK1 EREG FOXD1 CCL13 CD79B CNN1 AUTS2 ABCC3 WTAP FADS3 TMEM131L CSTB JUP PKM YARS1 CUX1
ATP6V0D1 EZR ENPP2 POLR2J MAPKBP1 PPL ENO1 RPS5 YME1L1 NXN CD72 HDDC2 XCL1 ZNF394 PGK1 SLC6A8 CHORDC1 HLA-DPA1 COL3A1 VEGFA NDUFA6 ATP2A3 COL5A2 MME LTBP1
MYO5A PNN DDX41 CFD NFE2L2 H1-2 FSCN1 IL7R BUD31 MAGEA4 RPL10 BASP1 NPC1 ETS1 GCH1 DBN1 USP16 GDPD3 PDCD10 TPI1 UBL3 ZBTB35 GZMH CDH11
